Gene set: CPC006 SW948 6H-BRD-K05649647-20.0
Species: Homo sapiens
Database: Enrichr library LINCS L1000 Chem Pert
Set type: genes differentially expressed after treatment with a drug or compound
Resource: https://clue.io/

Up-regulated or higher (77):
PGGHG, NPHP1, DHX9, NRXN2, NUP214, SNCA, ERLIN1, APAF1, CCND1, CCND2, BTD, PTP4A2, NPBWR2, PLCE1, WFDC8, PPFIBP2, TCERG1, CARMIL1, CRYGB, LAMB1, JUN, GAP43, CILP, C2CD5, TANC2,
CDHR1, PPIA, GCAT, GPATCH8, PRKAG2, STX1A, NPHP4, KRT8P12, ARHGEF3, KIF15, KLHL35, ASRGL1, CBLL1, CFH, PKP3, LRPAP1, PATJ, NEU2, MSX1, UBQLN2, ASAP2, C5, IL22RA1, CCDC144A, WASHC4,
ETAA1, ATG5, PTPN22, APOE, CDH8, SSBP2, EXT1, PLS1, TRIM13, KDM3A, KDM4B, FCAR, HNRNPA3, FZD7, DCAF10, ADH5, ASS1, DNMT3L, ASB4, TALDO1, COCH, CCL25, PLIN3, LAMP2, HLF,
RPA2, PAX4

Down-regulated or lower (82):
- SLC3A2 (solute carrier family 3 member 2)
- MELK (maternal embryonic leucine zipper kinase)
- SOX4 (SRY-box transcription factor 4)
- SBSPON (somatomedin B and thrombospondin type 1 domain containing)
- SSTR3 (somatostatin receptor 3)
- AQP1 (aquaporin 1 (Colton blood group))
- KNOP1 (lysine rich nucleolar protein 1)
- GGCX (gamma-glutamyl carboxylase)
- RETREG2 (reticulophagy regulator family member 2)
- IL1R1 (interleukin 1 receptor type 1)
- HSP90B1 (heat shock protein 90 beta family member 1)
- COL6A1 (collagen type VI alpha 1 chain)
- ADM (adrenomedullin)
- COMMD4 (COMM domain containing 4)
- CASP1 (caspase 1)
- HLTF (helicase like transcription factor)
- CDC42BPA (CDC42 binding protein kinase alpha)
- CADM4 (cell adhesion molecule 4)
- COPB2 (coat protein complex I subunit beta 2)
- HFE (homeostatic iron regulator)
- ACADL (acyl-CoA dehydrogenase long chain)
- ESRRA (estrogen related receptor alpha)
- IGHM (immunoglobulin heavy constant mu)
- AP3S2 (adaptor related protein complex 3 subunit sigma 2)
- RPL18 (ribosomal protein L18)
- CACNB1 (calcium voltage-gated channel auxiliary subunit beta 1)
- C6orf62 (chromosome 6 open reading frame 62)
- DOCK9 (dedicator of cytokinesis 9)
- SLC38A6 (solute carrier family 38 member 6)
- DPY19L2P2 (DPY19L2 pseudogene 2)
- ERBB3 (erb-b2 receptor tyrosine kinase 3)
- PRKACA (protein kinase cAMP-activated catalytic subunit alpha)
- ADCK2 (aarF domain containing kinase 2)
- TLE1 (TLE family member 1, transcriptional corepressor)
- CENPC (centromere protein C)
- ASPH (aspartate beta-hydroxylase)
- CRK (CRK proto-oncogene, adaptor protein)
- BMP5 (bone morphogenetic protein 5)
- CMA1 (chymase 1)
- ATP6V1D (ATPase H+ transporting V1 subunit D)
- REEP4 (receptor accessory protein 4)
- PRX (periaxin)
- NPEPL1 (aminopeptidase like 1)
- IGF2R (insulin like growth factor 2 receptor)
- CCL5 (C-C motif chemokine ligand 5)
- GATA2 (GATA binding protein 2)
- PLXNA1 (plexin A1)
- AOX1 (aldehyde oxidase 1)
- GINS1 (GINS complex subunit 1)
- HNRNPL (heterogeneous nuclear ribonucleoprotein L)
- CACNA1A (calcium voltage-gated channel subunit alpha1 A)
- SKIC2 (SKI2 subunit of superkiller complex)
- CYFIP2 (cytoplasmic FMR1 interacting protein 2)
- RPL39L (ribosomal protein L39 like)
- DNPH1 (2'-deoxynucleoside 5'-phosphate N-hydrolase 1)
- ZNF586 (zinc finger protein 586)
- NQO2 (N-ribosyldihydronicotinamide:quinone dehydrogenase 2)
- RFPL2 (ret finger protein like 2)
- CCHCR1 (coiled-coil alpha-helical rod protein 1)
- POP4 (POP4 ribonuclease P/MRP subunit)
- SPINK2 (serine peptidase inhibitor Kazal type 2)
- DKC1 (dyskerin pseudouridine synthase 1)
- FKBP1A (FKBP prolyl isomerase 1A)
- ASAP3 (ArfGAP with SH3 domain, ankyrin repeat and PH domain 3)
- FEV (FEV transcription factor, ETS family member)
- ABHD2 (abhydrolase domain containing 2, acylglycerol lipase)
- UBE2L6 (ubiquitin conjugating enzyme E2 L6)
- RIMS2 (regulating synaptic membrane exocytosis 2)
- SIKE1 (suppressor of IKBKE 1)
- EHMT1 (euchromatic histone lysine methyltransferase 1)
- CFAP410 (cilia and flagella associated protein 410)
- HSPH1 (heat shock protein family H (Hsp110) member 1)
- GOLGB1 (golgin B1)
- ALX3 (ALX homeobox 3)
- RREB1 (ras responsive element binding protein 1)
- BNC2 (basonuclin zinc finger protein 2)
- RPA1 (replication protein A1)
- DNAJC1 (DnaJ heat shock protein family (Hsp40) member C1)
- ALDH3A2 (aldehyde dehydrogenase 3 family member A2)
- CUL3 (cullin 3)
- ARID1A (AT-rich interaction domain 1A)
- EML3 (EMAP like 3)
